Organism: Homo sapiens
Source: CM4AI KOLF21J CRISPRi Gene Perturbation Atlas, Harmonizome

Up-regulated genes (296):
RBM19, SLCO2A1, FCRL5, CEBPA, GABRB1, USH1G, FOLR1, BOP1, CLNK, PSG6, THSD8, OLAH, NLRP7, FUT3, VGLL4, MRPL53, PNPLA1, NHERF4, RGS11, ELOA2, MMP13, C6orf118, RIIAD1, BIRC3, LDLRAD2,
HCRTR1, LYL1, ARHGAP15, IL17B, BORCS6, SPDEF, DCTN1, GYPE, OLR1, IQCN, GPR22, MAGEL2, OXER1, MED7, DOCK11, C2CD2L, NT5C1B, CCDC88C, TMEM179, CMTM2, FASTK, ZAR1L, DBX2, LYNX1, TPH1,
RADX, CTXND1, PSMC5, CAPN11, SLC22A24, APOA1, ZNF589, APPBP2, MIXL1, UFSP1, ZBTB1, PRRT4, SAMM50, DRD1, CPA4, NBPF20, SLC39A4, FOXJ1, ARHGAP20, ANKS4B, SIM1, LRRFIP2, CFAP43, PGM5, STT3B,
FAIM2, PRSS53, ESYT1, C3, SLX1B, CCR9, PXDNL, SCARA5, PIK3C2G, ASTL, MPEG1, SLC2A2, RTL5, CARMIL3, EVPL, DHRS2, COL17A1, NAPSA, MRO, SSTR4, SCNN1B, HAPSTR2, MPL, OOSP1, TENT5B,
ADGRB3, AKR7L, SIAH3, UBA7, ZNF804A, PLB1, FAM110D, GGT6, USP1, KDM1A, RSPH10B2, SLC17A5, DENND6B, CXCL13, ASCL5, RAX, ABCC3, CMTM5, MUC19, CFP, BRINP2, IL17C, TMEM204, DES, RNF175,
SLC10A6, PYDC1, ZNF146, OTUD5, TSNAXIP1, CNTNAP4, GDF6, ENAM, SIGLEC9, SLC43A1, POLR3C, LY6K, LHFPL1, TBC1D3B, LRIG1, TSPAN1, ABCA8, LRRTM2, NOPCHAP1, CDC42EP5, DMRT1, EBF4, TBATA, TIE1, TEX48,
ADRB3, SDR9C7, KLHL4, CLK2, CORIN, LBP, CCN5, TYSND1, TAS2R46, CNR2, AP5B1, ASTN1, GLA, BMP5, CALHM2, ZNF563, DPF3, EOLA1, PTAFR, GSTT2B, TMCO2, TCF23, FGF4, HTR3E, DDIAS,
PENK, GPR34, NDP, CST7, RNASEL, DCLK3, GAPDHS, RPL3L, C8B, CHRNA9, RGPD4, SCN2A, MICOS13, LYPD5, GRM4, TMEM121, RASL11A, MYLK2, GNGT2, ADAMTSL2, ZSCAN22, TJP1, RHOG, PARVG, IFIT5,
ERICH6, FGFR3, PTGER4, MINDY4B, NTRK1, KCNC4, F5, PLCZ1, MYCT1, MC1R, SIX3, ELMOD3, VAV1, H2BC3, YIPF7, C6, SLC10A5, SSTR1, NDUFA1, KCNJ2, BNC1, CYP27A1, BTNL2, IRAK3, B3GNT3,
CDH22, MYOZ2, TBX20, C17orf100, CNTNAP3C, TSPAN19, CLEC20A, CYP4F22, DCAF4L1, DCDC2, RASGEF1C, AKAP3, DUSP8, PNOC, C11orf52, RNF183, DYDC1, REP15, VIT, SPATA45, GBA3, SLC22A8, FAM9C, BSG, UPK3BL2,
GCOM1, SMPD1, DNAH12, LYZL1, BST1, TRAPPC5, ALOXE3, CRK, ROCK1, ACADS, KBTBD11, DNAJC5G, MYH15, GABRA2, TEX11, WSCD2, SPAAR, CFAP157, C2CD4B, KCNA5, FSAF1, AZGP1, ERFE, TMEM270, C5orf58,
LARP6, KIF1B, RAD52, C8orf48, THPO, IRX3, BLMH, LRRN3, PSTPIP1, TBC1D3L, PRR14L, CFAP144, CYP4Z1, LOC114841035, PCDHB1, COLEC10, TNFSF13, TBC1D26, SOHLH2, FOXP2, IRF5

Silenced gene: KIF15
